Organism: Homo sapiens
Source: Enrichr library L1000 Kinase and GPCR Perturbations
Set type: genes differentially expressed after knockdown, knockout, mutation or overexpression of the named gene
Resource: https://clue.io/

Up-regulated or higher (300):
ABCD4, ABTB2, ACKR2, ACSM1, ACTG1, ADAM22, ADAM5, ADD1, AKAP17A, ANKRD13C-DT, ANXA11, APPBP2, ARFGAP2, ARHGEF10, ASCL3, ASPSCR1, ATG12, ATOX1, B3GAT3, BATF3, BCAM, BIRC3, BTRC, C19orf53, CABIN1,
CALCB, CALCRL, CAPN1, CAPRIN2, CASKIN2, CBFA2T2, CBX2, CBX4, CCDC33, CCDC57, CD68, CDKN2D, CDS1, CEMP1, CFAP44, CGREF1, CHST11, CLN6, CLSTN1, CLTC, CMKLR2, CNOT8, COA4, COL4A1, COPS7B,
CPLX2, CRIPT, CSAD, CTC1, CTSO, CUL7, CXCL14, CXCL5, CYP2F1, CYP2R1, DEAF1, DENND5A, DHRS12, DHX34, DNAJC16, DNMT3L, DOK5, DPEP2, DRC11, DTNB, DUSP14, EGR4, EIF2AK3, EIF4EBP1, ELK1,
ENPP4, EPB41L1, ERF, F3, FAF2, FAM168A, FAM53B, FAM8A1, FBXW11, FCER1G, FIP1L1, FOXC1, FZD5, GAB1, GARNL3, GAST, GATA3, GDF5, GIPR, GLB1L, GNG3, GOLGA8H, GPATCH3, GPR27, GRIK1,
GSTT2, GTF3C4, GUCY1A2, GUK1, H2AC13, HABP4, HARS2, HCFC1, HECTD4, HLA-C, HLCS, HOMER2, HOXC8, HOXD9, HYAL4, ICAM4, IFNA1, IGH, IGLV1-40, IGSF1, IL5RA, INPP4A, IRS4, ITGB8, ITPR2,
KCNC1, KCNK13, KHK, KIF1C, KIR2DL1, KLF5, KLF6, KLHL36, KLRC3, LAG3, LAMA5, LCOR, LIMS2, LINC01963, LIPG, LOC100272228, LOC100287483, LPAL2, LPCAT4, LRP10, LRP12, LRRC15, LSS, LUZP2, LZTS1,
MAMLD1, MAP1LC3C, MAPKAPK2, MAPRE3, MEGF8, METRN, METTL5, METTL8, MINDY2, MMP25, MRGBP, MRPL41, MZT2A, N4BP3, NAA80, NOP14-AS1, NOTCH2NLA, NOX3, NPDC1, NPHP4, OAZ3, OGT, OPTN, OR2F1, OSTM1,
OTOF, P4HA1, PAICS, PCDHB17P, PDHA1, PDPN, PEX16, PHKB, PHLPP1, PIK3R4, PKNOX1, PLCE1, PLEKHS1, PML, PNN, PNPLA4, POU6F1, PPIE, PPIL6, PRDM1, PRELID3B, PRIM2, PRKAB2, PRKCG, PRKD1,
PRR34, PRSS3, PTPN6, RAB6A, RABIF, RAG1, RASSF9, RBM3, RBM48, RBPJL, REEP2, RELB, RFC1, RGS6, RHOA, RIMS1, RNF40, RNPS1, RPAP1, RPL15, RPL36, RRP1, RS1, RSPH6A, RTEL1,
SAC3D1, SCARB1, SCRT1, SDHB, SEC24D, SEC61B, SERPINB10, SETBP1, SGPL1, SHMT1, SLC1A1, SLC25A44, SLC27A2, SLC27A5, SLC35A5, SLC39A6, SLC6A2, SLC6A3, SLC9A7, SLPI, SMARCA4, SNHG20, SPATA6, SPIDR, ST14,
ST3GAL5, STK24, STK26, STOML2, STUM, TAS2R13, TAS2R14, TBC1D12, TBC1D22B, TDP1, TFAP4, TFE3, TGFA, TGM2, THY1, TIMELESS, TJP1, TLX3, TMEM267, TMLHE, TNNT2, TOPORS, TPRA1, TREH, TREX2,
TRIM27, TRIO, TRMT112, TTC3, TUBA1B, UBE2D3, UBR4, UBXN4, UBXN6, UNC13A, UPK3B, VN1R1, WIZ, XRCC3, YAF2, YARS1, YIPF1, ZBED4, ZC3H15, ZCCHC14, ZMYND8, ZNF22, ZNF227, ZNF614, ZNF813

Down-regulated or lower (300):
ABCC1, ABHD18, ACOT11, ADAM20, ADGRE1, ADRB1, ADTRP, AFDN, AFF4, AGGF1, ALAS2, ANKFY1, ANXA5, AP3M2, ARHGAP45, ARHGDIA, ARHGDIB, ARMCX4, ASPM, ATP1B4, ATP5PO, AVPR1B, B4GALT3, BAGE, BET1L,
BICD1, BMP3, BRF1, BTN2A3P, BUB3, C1QA, CA1, CCNT2, CD28, CD2AP, CD300C, CD4, CDC25A, CLEC3B, CLSTN3, CNGB3, CNTNAP2, COG2, COG4, COLEC10, CPA3, CREB1, CRHR1, CRHR2, CRX,
CRYBB1, CRYBB2P1, CSF1R, CSF3, CSTF2, CUL5, DAGLA, DBF4, DDAH2, DDR1-DT, DDX1, DDX21, DNASE1L2, DOCK6, DSCC1, DSCR4, DSTNP2, DUSP13B, DUSP21, EDA, EGOT, EIF1, EIF1AX, EPB41L3, EPHB2,
EPHX3, EPS8L3, ERC2, ERGIC2, ERO1A, F10, FAM224A, FAM32A, FASTK, FASTKD2, FBXO21, FDX1, FETUB, FGF8, FKBP8, FLJ11710, FN1, FOXA2, FSTL4, FZR1, GABARAPL3, GALC, GATC, GDI1, GFER,
GHRHR, GINS1, GLI2, GLRA2, GLUD2, GNAT1, GPR3, GPR31, GRK3, GSTCD, GYPB, GYPE, H1-1, H4C11, HADH, HADHA, HCG9, HDGFL3, HFE, HHLA1, HK2, HMGB3P1, HNRNPH1, HOXB8, HSD3B2,
IER2, IFNA14, IFNAR1, IFNGR1, IQSEC2, KCNC3, KCNC4, KCNE2, KIAA0509, KLHDC2, KLHL24, KLK14, KPNA1, KRT38, KSR1, LBR, LHCGR, LIN28A, LOC100131825, LOC389906, LOC440792, LOC647070, LPAR4, LRCH3, LRIT1,
LRP8, LSM2, LSM5, MAB21L4, MAP2K7, MAPK11, MBNL1, MEP1B, MIA2, MKKS, MLC1, MLN, MOCS1, MOGAT2, MPL, MRM1, MRNIP, MTOR, MTSS2, MTUS1, MYH11, MYO1A, MYO3A, MYOZ1, NAT10,
NDST1, NFRKB, NHLH2, NIT1, NKX2-5, NLK, NLRP2, NOL12, NPY4R, NR2E3, NSL1, NUBPL, OMP, ONECUT1, OPRD1, OR10H2, OR2C1, OXA1L, PACS1, PAPOLA, PCDHA2, PCDHA5, PCDHB1, PDAP1, PDCD1,
PDE6A, PDPR, PEX26, PGRMC2, PHOX2B, PHTF2, PITX3, POLDIP3, POLR3B, POU2F3, POU4F3, PPP2R3C, PPY2P, PRPSAP2, PSG9, PSMC1, PTCD2, PTPRO, RAD54B, RALGAPA1, RASA3, RNF17, RPL13, RPLP1, RPRD1A,
RPS24, RPS28, RPS9, RRAGD, RWDD2A, S100A3, S1PR1, SARDH, SBNO2, SCAND2P, SEC14L4, SELENOT, SGF29, SH3GLB1, SHPK, SIGLEC9, SIRT4, SLC10A1, SLC19A1, SLC25A17, SLC26A1, SLC28A2, SLC38A3, SLC5A7, SLC6A4,
SLC6A5, SNCG, SNRPC, SNRPD3, SNX29P2, SORBS1, SOX18, SPIN2A, SPINT2, SRGAP2, SRSF3, STK11, SUCLG2, SYNPO, TAF6L, TAL1, TAS2R3, TECPR2, TEX13A, TFEC, TM4SF5, TMEM143, TMEM59L, TMSB15B, TOP3A,
TPT1, TRGV5, TRPA1, TRPC4AP, TSG101, UBE2L3, UNC5B, USP24, USP49, VAMP5, VEGFC, VPS13D, VPS16, VPS37A, VSX1, VWA7, WDCP, WDR62, ZCCHC10, ZNF287, ZNF3, ZNF44, ZNF556, ZNF711, ZWINT

Set: RPS6KB2 knockdown 96h HT29
